Organism: Homo sapiens
Source: Enrichr library LINCS L1000 Chem Pert Consensus Sigs
Set type: genes differentially expressed after treatment with a drug or compound
Resource: https://maayanlab.cloud/sigcom-lincs/#/Download

Up-regulated or higher (249):
CALCA ARMCX2 THBS2 OXA1L MTMR11 CHEK2 PCDH17 HMG20B SV2C POLR3G KIF3A DDX3Y SCGB1D2 CFH SLC4A4 SCD5 PTCH1 DAPK1 TYRP1 GRIA2 ARHGDIB SOX11 SFRP1 TM4SF4 RANBP6
TAX1BP1 LAMP5 TUBB2B PNMA2 MARCKS SLC16A4 CXCL6 NPTX2 STUB1 CPS1 GPRC5B FAR2 LHFPL6 HMGCS1 SPATA7 KCTD14 PTPRZ1 KDM5D KLK5 MSLN PTEN BBOX1 DHCR24 BGN ISOC1
COL4A3 ZNF423 VAMP1 KLHDC8A IER5 FEZ1 NSG1 GOLGA8H PNMA8A ASS1 ELOVL4 MYBL1 FBXO11 SCG2 AUTS2 INSM1 RASSF2 ADAMTS5 NES OXTR GAS1 ORC1 PLCE1 TIMP4 CDKN2A
TYMS KCNJ2 ABHD6 FLRT3 SLC17A3 ZSCAN18 DZIP1 NRCAM ASCL1 BICD1 HEATR1 PTPRN2 DNAJB6 GSDMB LGALS3BP DLD MPDZ BCAT1 ADAT1 KCNE4 PTPN13 RBM6 ASRGL1 CRISPLD2 HNRNPA2B1
STK17A KAZN RTN2 SLC30A1 RCBTB2 RGS5 RNF24 LGALS4 FARP1 PLIN2 PXDN PCNA HMGN3 AQP3 NFASC KLK11 KDM3A GUSB TMSB15A ADAMTS3 PIK3C2B MPPED2 SPARC ADGRG2 CANT1
INAVA PHIP ARHGEF10 THAP11 LIG1 LY6E CDKN1B S100A12 FJX1 EIF1AY PPM1E SERPINB2 ABCC4 ELP1 CX3CR1 SUPV3L1 HELLS RBM34 COL3A1 KCTD12 UCHL1 ISYNA1 SYNM SEZ6L2 CRABP1
SACS SLC2A10 CDC20 SCRG1 KIF23 TSPAN13 SLC27A6 DNAJA3 GATA6 DDX21 SLC6A3 TMEM176A TRIM22 CXCL12 KCNJ16 S100B SCG5 HILPDA CRIP1 PAPSS2 CDH17 SALL2 RET CYP27B1 FANCG
PGAM1 CDS2 SLC7A7 PLEKHM1 STEAP1B CP ARMCX1 PFKFB3 OPHN1 DOK5 MEIS2 SCGB2A2 TAGLN E2F2 MAMLD1 SEMA5A STC2 STON1 TCN1 VPS35 APOLD1 CALCB RPS4Y1 PHC1 EDNRB
PELI1 GLDC ADO TMEM176B TFF1 LPCAT1 ATP1A2 NPY1R QKI RND3 RBPMS WDTC1 GFRA1 CRP PLK1 CNDP2 ITPRID2 ADCY9 HK2 LY86 NR2F2 AGAP1 SLC25A46 LYPD1 L1CAM
PRKD1 NUDT11 CCND2 TM9SF3 IGFBP5 CDC25B PMP2 ALOX5 MSN CDH2 SLC25A14 BEX1 ZNF329 CAND2 PLSCR4 C7 PTHLH WEE1 TUSC3 RAP2A KIF14 ADAM12 CA12 KIF20A

Down-regulated or lower (243):
ABLIM1, ACP6, ACSL5, ACTN1, ADAM15, ALCAM, ALDH1A1, APLP2, APOBEC3B, AREG, ARG2, ASNS, ASPN, ATP5F1E, ATP6V0E2, BAD, BCL2A1, BSG, BSPRY, BTBD2, CAPG, CAPN1, CAPNS1, CASP4, CCL2,
CCL5, CCNB1IP1, CD2, CD27, CD58, CD84, CD9, CDH1, CDS1, CEP68, CLDN4, CLDN7, CLDND1, CLIC2, CNOT3, COBLL1, COCH, COL4A5, CPA3, CRYL1, CSGALNACT1, CST3, CST6, CTSH, CXCL10,
CXCL13, CXCL2, CXCL9, DACH1, DAZAP2, DCK, DEAF1, DEFB1, DGKZ, DHRS7, DIO2, DNASE2, EIF2S3, ELK3, ELL2, EPCAM, ESD, ESRP1, EXOSC4, FAAH, FAM171A1, FAM3C, FCER1A, FCMR, FIS1,
FLNA, FOXO1, FSTL3, FYB1, GASK1B, GATA2, GCH1, GCHFR, GNA11, GNAS, GNG10, GPR87, GRK2, GSN, GSTM3, GUCY1A1, GZMA, HBB, HBD, HEBP1, HGS, HIRA, HLA-DMB, HLA-DQB1, HPGD,
HSPA8, HSPB1, ICAM1, ID1, ID3, IL6R, INTS6, ISG20, ITGA6, ITGB1BP1, ITK, ITPR1, JCHAIN, JUNB, KDM6A, KRT18, KRT19, KRT5, KRT6A, KRT8, LAPTM4B, LBH, LCP1, LEF1, LMO4,
LRIF1, LRRC15, LTB, LTBP3, LTF, MAOA, MAP3K5, MAP7, MB, MCTP1, MDK, MEF2C, MICAL2, MMP12, MPHOSPH8, MTA1, MYB, MZT2A, NCOA1, NDRG1, NELL2, NFKB1, NFKBIB, NPC2, NR1H2,
NRIP1, NRN1, NSMF, OAT, PCP4, PDAP1, PDGFC, PERP, PFKL, PFKP, PFN2, PIEZO1, PIK3R1, PLA2G2A, PLOD2, PLPP2, POLD4, POLR2I, POR, PPP3CA, PRKCH, PRMT1, PRPF4, PRSS8, R3HDM4,
RAB25, RAB31, RAB5C, RAD23B, RBKS, RC3H2, REL, RELB, RHOC, RHOF, RIPOR2, RNF10, RNF130, RNF43, RPN2, S100A2, SBF1, SC5D, SDC2, SEMA3C, SEMA4C, SERPINF1, SERPINI1, SFRP4, SH3BGR,
SH3GLB2, SH3TC1, SHC1, SIAH2, SIRT3, SLC15A2, SLC37A1, SLC5A6, SLC9D1, SMC1A, SMCO4, SPINT2, SPP1, SPTSSA, SREBF1, STAP2, STC1, STEAP1, STK26, STXBP2, SVIL, TAGLN2, TARBP1, TCF4, TCIM,
TGM2, TIAM1, TM7SF2, TMEM106B, TMEM259, TMPRSS2, TNFRSF12A, TPD52L1, TPRA1, TPSAB1, TPSB2, UBE2E3, UBE2M, UFM1, UXS1, VAV3, WFDC2, WSB2

Gene set: Ketoprofen
